Organism: Homo sapiens
Source: Enrichr library LINCS L1000 Chem Pert
Set type: genes differentially expressed after treatment with a drug or compound
Resource: https://clue.io/

Up-regulated or higher (72):
ABHD2 ADCY2 ADH5 ANP32A AP3S2 ARID5B ARIH1 ASPH ASRGL1 ASS1 ATP11A BLK C2CD5 C6orf62 CALM3 CAMK2B CAT CCL25 CDH3 CDHR1 CDK13 CEP104 CEP170 CEP57 CIAO3
CLDN15 CLDN7 CMPK1 CPNE3 CRHR1 CROCC CRY2 DAP DNAAF2 DNAH3 DNASE2 DPT DYRK1A EIF5B ENTREP3 EPOR ERLIN1 FADS1 FSTL3 GAA GPATCH8 GRID2 GRIK1 GYS1 H2AC11
HCCS HESX1 HFE HRC KCNJ5 L1CAM L1TD1 LAGE3 MAIP1 PAX8 PCDH7 PPP2R5A PTK2B REG1CP RRN3 RRP8 SLC27A3 SMNDC1 TNS1 TRIM13 UBE2C YME1L1

Down-regulated or lower (61):
ABCA6, ABCC3, ADARB1, ALOX5AP, ANKRA2, ARHGAP33, ARSD, ATP2B3, BAG3, BMP3, CACNA1I, CARMIL1, CD63, CLEC7A, CRYZ, DCAF6, DSG2, EDA2R, EIF5A, EN2, FASTKD5, GJB3, GPRASP3, HAB1, HBB,
HUNK, HUS1, IGHM, IMPG1, ISG20L2, KAT8, KCNA3, KCNK15, KIF3B, KRT5, LHX1, MAP4K5, MPP3, MTHFR, NPEPL1, NPR2, NR4A2, NRF1, NRG1, NRXN2, PDE4DIP, PKLR, REEP4, RFX1, RGS5,
RPA1, RPL18, RPS16, RREB1, SOX11, SPINK2, SYNRG, TIMELESS, TSKU, ULK2, ZNF132

Gene list: CPC006 RMUGS 6H-akt inhibitor iv-10.0
